Set: BRD-K77695569_-666_MCF7_6.0_h_10.0_um
Species: Homo sapiens
Database: Harmonizome dataset LINCS L1000 CMAP Signatures of Differentially Expressed Genes for Small Molecules
Set type: small molecule perturbation
Association: gene-small molecule associations by differential expression of gene following small molecule perturbation
Measurement: gene expression by L1000 assay

Increased expression (14):
1060P11.3, CASP2, CDC42, CTNNB1, DDX3Y, EIF1AY, EIF5A, HNRNPL, IFI6, KDM5D, NUTF2, RBBP5, SRSF6, SSR3

Decreased expression (6):
- LEF1 (lymphoid enhancer binding factor 1)
- NREP (neuronal regeneration related protein)
- MAGEA6 (MAGE family member A6)
- CXCL9 (C-X-C motif chemokine ligand 9)
- MAGEA12 (MAGE family member A12)
- MAGEA3 (MAGE family member A3)
